Gene list: 9hr ethambutol
Species: Rattus norvegicus
Database: Enrichr library TG GATES 2020
Set type: genes differentially expressed in rat or human cells and tissues after a compound
Resource: https://toxico.nibiohn.go.jp/english/

Genes (207):
Abcc3, Abcc4, Abcc8, Abtb3, Adamts7, Ak4, Akr7a3, ALDR5, Aplp1, Aqp1, Aqp8, Arhgef19, Arpp19, Atad3a, Avpr1a, Bckdha, Bcl6, Ca2, Cavin3, Ccng2, Ccnl2, Cep76, Ciapin1, Cited2, Clic2,
Cmip, Coq8a, Creg1, Crip2, Cryl1, Csnk2a1, Ctps1, Cyfip2, Ddx21, Dgkd, Dhrs7, Eef1e1, Entpd5, Epb41, Esrrg, Fam111a, Fam89a, Fasn, Fkbp5, Frs3, Gadd45a, Gadd45g, Gar1, Gas5, Gclc,
Gclm, Gldc, Gnai3, Gnl3, Gpatch4, Grem2, Gsr, Gsta3, Gtf2h1, Gucy1b2, Hdc, Heatr1, Hes1, Hltf, Hmgcr, Hmox1, Hnrnpu, Hsf2, Hspb8, Htatip2, Hycc2, Iars1, Id2, Ier3, Igf2bp3,
Ikbip, Inhba, Irf2bp2, Kcnj15, Kctd5, Kif26b, Klf2, Kti12, Lcn2, Lgals8, LOC100909928, LOC100912031, LOC100912093, LOC102555400, Lrba, Lrp5, Lrrfip1, Lrtm2, Lysmd2, Lyz2, Maff, Mafg, Map2k6, Mat2a, Mbnl2,
Mdm2, Mdm4, Me1, Mex3b, Mgam, Mocos, Mphosph10, Mrpl47, Mylk, Ndufaf4, Nfe2, Nfia, Noc2l, Nol8, Nol9, Nolc1, Nop58, Nqo1, Nup153, Pak1ip1, Pfkl, Phf19, Phldb2, Pim3, Pklr,
Pla2g12a, Plekhb1, Plin2, Plk2, Pls1, Pnpla7, Polr1e, Polr1f, Polr3g, Ppan, Ppat, Ppcs, Prkag2, Prpf39, Ptgis, Ptprf, Pus3, R3hdm2, Rad51b, Rarb, Rbp1, Reps2, Resp18, Rnf213, Rpf2,
Rps24, Rrp8, Sez6, Sfi1, Slc13a3, Slc17a3, Slc1a4, Slc22a4, Slc25a23, Slc25a32, Slc2a5, Slc35e3, Slc3a2, Smim1, Snx10, Sorl1, Sparcl1, Spring1, Spsb1, Srfbp1, Srsf6, Srxn1, St6galnac3, Steap3, Strbp,
Taf4b, Tbc1d31, Tead1, Tent5c, Timm8a1, Tma16, Tmcc1, Tmem62, Tom1l2, Topbp1, Tram1, Trib3, Tsc22d1, Tsku, Tsr1, Txnrd1, U2af1l4, Ugdh, Ugt2b1, Utp25, Veph1, Vps13b, Wdr12, Wdr3, Wdr43,
Xpot, Zbtb20, Zfand2a, Zfp189, Zfp385a, Zfp622, Zfyve21
